Organism: Homo sapiens
Source: Enrichr library LINCS L1000 Chem Pert
Set type: genes differentially expressed after treatment with a drug or compound
Resource: https://clue.io/

Up-regulated or higher (46):
- ACKR4 (atypical chemokine receptor 4)
- ACTL7A (actin like 7A)
- ADH5 (alcohol dehydrogenase 5 (class III), chi polypeptide)
- AKR1C3 (aldo-keto reductase family 1 member C3)
- AKR7A2 (aldo-keto reductase family 7 member A2)
- APOE (apolipoprotein E)
- ARHGAP35 (Rho GTPase activating protein 35)
- ASRGL1 (asparaginase and isoaspartyl peptidase 1)
- ATP6V0E1 (ATPase H+ transporting V0 subunit e1)
- CARMIL1 (capping protein regulator and myosin 1 linker 1)
- CCHCR1 (coiled-coil alpha-helical rod protein 1)
- CHD8 (chromodomain helicase DNA binding protein 8)
- CLEC4A (C-type lectin domain family 4 member A)
- COIL (coilin)
- COL10A1 (collagen type X alpha 1 chain)
- COPS7B (COP9 signalosome subunit 7B)
- COPS8 (COP9 signalosome subunit 8)
- COX7A2 (cytochrome c oxidase subunit 7A2)
- CRYZ (crystallin zeta)
- CUL5 (cullin 5)
- DDB2 (damage specific DNA binding protein 2)
- DHX15 (DEAH-box helicase 15)
- DMRT1 (doublesex and mab-3 related transcription factor 1)
- DSG2 (desmoglein 2)
- DUSP22 (dual specificity phosphatase 22)
- EDA (ectodysplasin A)
- EI24 (EI24 autophagy associated transmembrane protein)
- FAM163A (family with sequence similarity 163 member A)
- FBXO11 (F-box protein 11)
- GNL3L (G protein nucleolar 3 like)
- H2BC4 (H2B clustered histone 4)
- KNG1 (kininogen 1)
- LINC03124 (long independently transcribed non-coding RNA 3124)
- LSM14A (LSM14A mRNA processing body assembly factor)
- MARS1 (methionyl-tRNA synthetase 1)
- MIA2 (MIA SH3 domain ER export factor 2)
- MYC (MYC proto-oncogene, bHLH transcription factor)
- ODR4 (odr-4 GPCR localization factor homolog)
- PNP (purine nucleoside phosphorylase)
- PROS1 (protein S)
- PSMB10 (proteasome 20S subunit beta 10)
- PSRC1 (proline and serine rich coiled-coil 1)
- PXMP2 (peroxisomal membrane protein 2)
- TAF1A (TATA-box binding protein associated factor, RNA polymerase I subunit A)
- TCERG1 (transcription elongation regulator 1)
- VPS26C (VPS26 endosomal protein sorting factor C)

Down-regulated or lower (46):
GRAMD1C ZNF839 COX5B GPX7 BCL6 ARL1 LAMC3 ASTN1 ANKRD12 CNOT4 ZYX FKBP15 GAS7 BCL7A ALOX12B ADRA1A EIF4EBP1 EED DDX28 GUCY1A2 TCF3 GABRG2 ALOX12 ZPBP TRAM2
NR4A3 MYL9 CDC16 LAGE3 FXYD3 HNRNPL ABHD5 PAFAH1B3 DLEC1 DRD1 ELP1 H2AC6 FOLH1 ZSCAN12 INPP4A DPF2 BCL10 ASNS ADGRE3 PVALB IL16

Gene set: CPC006 MCF7 24H-tipifarnib-p1-10.0
